# Beta-Estradiol-250 uM in DMSO-Rat-Primary rat hepatocytes-0.67d

Organism: Rattus norvegicus
Source: Enrichr library DrugMatrix
Set type: genes differentially expressed in rat or human cells and tissues after a compound
Resource: https://ntp.niehs.nih.gov/drugmatrix/

Up-regulated or higher (411):
Ngdn, Sft2d1, Fetub, Sdhb, Ubl3, Creg1, Wdr83os, Oser1, Acsl4, Brd2, Cyp51, Apoa1, Zfp688, Pdia4, Rnf10, Abcf2, Adprs, Psme4, Ubqln1, Hmox1, Hao2, Herc4, Gdi2, Sod2, Stk38,
Rps20, Arf4, Arpin, Plat, Cth, Comtd1, Kmt5c, Rbis, Plk2, Npm1, C9, Elovl1, Gbe1, Ddx39a, LOC100910973, A2m, Mtus1, Iars1, Cyp2c11, Plbd2, Fam107b, Bri3, Tor1b, Hmgn1, Mgat3,
Tmem256, RGD1561117, C4bpb, Rufy1, Sf3b2, Pttg1ip, Mgat4b, Abcc2, Dusp22, Trappc10, Anp32a, Rps7-ps20, Slc3a2, Hikeshi, Gypc, Cog3, Akr7a3, Eef1b2, Lrrc42, Gstt3, Ppif, Sult1e1, Rpl23, Rpl39, Ints14,
Itgb1, Ccl2, Baz1b, Orm1, Adtrp, Scamp2, Clu, Sars1, P4hb, Akr1b15, Tmem222, Dpyd, Fth1, RGD1561181, Eif2b4, Psmc1, Lypla2, C1h11orf98, Rsad2, Fbxw11, Hspe1, Cdh17, Eif5, Pkp2, Nme1,
Rps6, Ywhag, Cr1l, Nr0b2, Rnf130, Pmvk, Sdcbp, Gadd45a, Minpp1, Cd276, Nupr1, RGD1563521, Cp, Vps11, Scp2, Med1, Bin1, Slc25a10, Pacc1, Dram2, Canx, Sypl1, Spcs3, Nr1h3, Cyp1a2,
Rbp1, Hspa8, Larp4b, Slc40a1, Tmem175, Abhd17c, Pdk2, Bnip3l, Cyp26b1, Ftcd, Trpc4ap, Mrps33, Prkci, Psmb4, Babam2, Smad5, Rars2, Dkc1, Ptpn11, Ing4, Manba, Clta, Dctn5, Hmga2, Prdx1,
Nqo1, Hspa5, Chordc1, Pgrmc1, Ccdc51, Septin2, Prph, Myh9, Sertad1, Slc27a2, Chmp5, Zfand6, Psma4, Pnp, Apoe, Appbp2, Osgin1, Anxa5, Epcam, Ctsf, Pdrg1, Cyp2e1, Fkbp11, Psma1, C1s,
Gspt1, Gclm, Pecr, Fam216a, Azgp1, Fez2, Nptxr, Mtpn, Serpina10, Msmo1, Gars1, Pnpla2, Dnajc3, C13h1orf115, Inhbe, Acads, Selenof, Fabp1, Phlda3, Acsl1, Pccb, Rhog, Reep6, Rps8, Popdc2,
Serp1, Copb2, Sec22b, Tmed2, Man2c1, Apoc1, Gripap1, Vdac2, Ccdc43, Eif4e2, Rbm10, Skic8, Ptgr1, Gpx2, Sdf2l1, Slc35f5, Prps1, Xpo1, Asns, Adora3, Gc, Timm13, Gtf2b, Srxn1, Fat1,
Mtmr11, Erlin1, Rrp7a, Ak3, Ctsl, Gfer, Tubb5, Fbxl5, Rab5if, Slc48a1, Akr1a1, Rps11, Eif3a, Ahcy, Spp2, Arl8b, Cyp3a18, Lurap1l, Cul3, Copa, Ypel3, Plrg1, Gstp1, Sox4, Tm4sf4,
Camk2g, Lypla1, Selenop, Gsta2, Pqbp1, Cdkn1a, Yars1, Ube2j2, Vps72, Cyp2c6, Tm9sf2, Apoa2, Serpina3c, Hspb8, Pgap6, Serpina3n, Tmem147, Cdc50a, Uba2, Tomm22, Vegfa, Psmd2, Ran, Sfpq, Nubp1,
Pigu, Mrps23, Mrpl28, Ang, Acy1, Tacr1, Nek9, Mrpl16, Mfn2, Cyb5a, U2surp-ps1, Eif4a1, Herpud1, Gpat4, Zfp598, Polr3a, Gstm1, Gsta3, Tubb4b, Stk10, Rpl12, Rmi1, Uqcrc2, Cxcl1, Dnajc15, Itprid2,
Fads1, Nptn, Baat, Esam, Comt, Gclc, Rhoa, Gnptg, Trappc1, Hsd17b6, Sult1a1, Bms1, Tbca, Zfp36l1, Txnl4b, Myadm, Sorbs2, Arfgef1, Etf1, Fahd2a, Tmed10, Fam120a, Cdk11bl1, Gpm6a, Pabir1,
Sert1, Cdh1, Selenbp1, Acta1, Hhex, Ubr7, Itm2c, Glmp, Actl6a, Ppp1r15a, Mogs, Ca3, Prkra, Arih1, Stmn1, Dnpep, Snx3, Bag3, Bkgd, Vkorc1, Psmb10, Tsen34, Cnppd1, Ccng1, Dnaja2,
Ttn, Rps19, Pole4, Akt2, Srsf5, Tpp1, Nlgn2, Trpm7, Slc4a4, Phb2, Glod5, Stip1, Pcbp1, Creld2, S100a10, Tardbp, Mtor, Ugdh, Ddx50, Cops4, Atp5f1d, Grpel1, Hdhd5, Psmd13, Cog2,
Bzw1, Csgalnact2, Nfe2l2, Stap2, Enpp3, Acta2, Ctf1, Mrpl41, Mbl1, HIAT1, Bud31, Dclre1a, Esd, Grk2, Akr1c14, Dgat2, Mst1, Tpt1, Map2k5, Rfwd3, Atp5mc3, Acadm, Ddx1, Bysl, Tagln,
Timm8a1, Alb, Pi4ka, Psme3, Banf1, Psmb7, Pdlim5, Mapk6, Pelo, Kcna2

Down-regulated or lower (189):
Abcb11, Acaa2, Acadl, Adh1c, Adss2, Agrn, Aldh3a2, Apcs, Aplf, Apoa5, Arhgef7, Armc10, Ash2l, Atp5mc2, Atp5po, Atp6ap2, Babam1, Bsg, Btg2, C2, Calm2, Cavin3, Ccz1, Cd63, Cdc42,
Cdv3l1, Cfap126, Cfl1, Churc1, Cisd3, Cks2, Clcc1, Cmc1, Cnp, Cope, Cops9, Copz1, Cstb, Cxadr, Cyp2c22, Dalrd3, Ddi2, Ddx6, Dhrs1, Dio3, Dsp, Dstn, Dus1l, Echdc1, Egln1,
Eif2s2, Fam111a, Fcgrt, Flna, Fnbp4, Gadd45gip1, Gnb1, Golt1b, Gpnmb, Grhpr, Guk1, Gusb, Havcr1, Hp, Hprt1, Hrg, Il15, Immt, Ip6k1, Isy1, Jtb, Kdelr2, Lage3, Lamp1, Larp7,
Lcn2, Ldha, Ldhal1, Lgals3, Lgals3bp, LOC684894, Macroh2a1, Mat2b, Mbd3, Mrfap1, Mrpl17, Mrps5, Mtarc2, Mterf4, Ndufa5, Ndufb8, Nedd8, Ninj1, Nit1, Nme2, Nup37, Oas1k, Ostf1, Parp2, Pdcd6ip,
Pdlim1, Perp, Pfdn5, Pgam1, Pgk1, Pgm2l1, Plg, Plin3, Polr1h, Polr2f, Polr2g, Ppa1, Prdx2, Psmb3, Psmd4, Psme1, Psme2, Puf60, Rack1, Retsat, RGD1565157, Rnf19a, Rpl10, Rpl21, Rpl6,
Rps10, Rps17, Rps3a, Rpsa, Rras, S100a16, S100b, Sc5d, Sec11a, Selenow, Sft2d2, Sh3bgr, Sigmar1, Slc16a3, Slc22a1, Slc22a18, Slc25a3, Slc31a2, Snrpel1, Snw1, Snx5, Sptbn1, Srsf11, Ssr2, Stmp1,
Stx4, Dst, Swi5, Tagln2, Tars1, Tceal9, Tcp1, Tecpr1, Tes, Tgm2, Thoc5, Tln1, Tmem128, Tmem43, Tmem50a, Tmod3, Tpd52l2, Tprg1l, Trappc5, Ttc19, Tulp3, Txn1, Txndc12, Ube2b, Ube2g2,
Ugp2, Urah, Urod, Usp18, Vdac3, Vps25, Vps9d1, Vtn, Wdr1, Wdr13, Wsb2, Yrdc, Zfx, Zwint
